# RIPK2

Organism: Homo sapiens
Source: Harmonizome dataset LINCS L1000 CMAP CRISPR Knockout Consensus Signatures
Set type: gene perturbation
Association: gene-gene associations by differential expression of gene A following perturbation of gene B
Measurement: gene expression by L1000 assay

receptor-interacting serine-threonine kinase 2. This gene encodes a member of the receptor-interacting protein (RIP) family of serine/threonine protein kinases. The encoded protein contains a C-terminal caspase activation and recruitment domain (CARD), and is a component of signaling complexes in both the innate and adaptive immune pathways. It is a potent activator of NF-kappaB and inducer of apoptosis in response to various stimuli. [provided by RefSeq, Jul 2008] (NCBI Entrez Gene Database, 8767)

Increased expression (248):
RPS4Y1, RNASE1, FCGBP, EMX2, LGR5, GALC, DPYD, LRIG1, DLK1, IL1R1, TGFBI, SPRY1, CST3, CCL20, ALDH1A2, SLC25A13, GIMAP6, CFI, SCGB1D2, COG2, MFAP2, OLFM4, MT1E, EFNB2, TFF3,
EIF1AY, CHI3L1, SLC27A3, ESR1, RPIA, DEPP1, ALDH1A1, CDC20, DEFA5, TPD52L2, GREB1, NRCAM, ABLIM1, ARID4A, TMEM45A, MCM5, KDM5D, MEOX2, COL3A1, RELB, TMEM176B, MGP, RNPS1, SLC2A10, SPRY2,
SERPINA5, NUAK1, ANK2, GALNT10, SLC47A1, FZD10, AKR1B10, GAS6, GNAO1, PLEKHJ1, BTBD3, TBC1D4, FMOD, FCER1A, SPARCL1, KIF14, CCNB2, GARS1, PFKL, RGL1, CD200, MT1M, HLA-DQA1, CPVL, CLCA1,
ISOC1, NMU, FGL2, FXYD3, TMEM176A, DACT1, RAPGEF5, DCLK1, BCAT2, NRIP1, KIF1B, MSX1, CX3CR1, IQGAP2, SOX17, NUDT15, GASK1B, SERPINF1, EMP3, C3, MRPS28, MRPS2, CSF2RB, SNX7, LTF,
SPINK4, APMAP, LMNB1, HSPA2, DPYSL2, MAGEA3, PDZRN3, SPRED2, C1QB, MT3, LRRC47, PRUNE2, TNFSF10, FABP7, GIMAP4, CXCR4, TPPP3, MMP1, MCM2, TACSTD2, MT1G, ADAMTS3, ABCA8, STK38L, EDN3,
PEA15, ADSL, ASRGL1, ENPP2, SKP2, SCGB2A1, TRAF5, PSRC1, NOTCH2, LAMA4, C1orf174, A2M, CFH, LRRC8B, MYBPC1, GAS7, PPT1, ELAPOR1, SPINK5, MB, DPAGT1, H2AX, ASPM, C1QA, PLBD1,
SYNGR2, BBOX1, RHOBTB1, ELOVL2, SATB2, TUBB4B, MT1HL1, SNRPB, ZEB1, VSIG4, TARBP1, POLE2, DEFA6, ACAA2, MFNG, CAPRIN2, C2CD5, PBX1, UGT2B28, LRBA, SERPINA3, EFNA5, SHOX2, SPRY4, SPAG7,
LAPTM4B, TST, IL32, GJA1, TLCD3A, CADPS2, CLEC10A, AKR7A2, LST1, EPHB2, UROD, COPS7A, FCGR2A, GLS, ISLR, MFAP5, CD1E, ID3, GRAMD4, PMP22, ADCY7, NUCKS1, HMGCS1, DYNLL1, CD320,
TMX1, SPC25, UBAC1, RERE, IGFBP4, DPM3, FGFR1, AOC1, NUPR1, ACTL6A, DHCR24, FAF1, HLA-DPA1, HAT1, NSG1, RAB11FIP2, LMO2, RMND5A, LPAR6, ASXL2, SAMSN1, SUB1, PFAS, RNF43, PRC1,
ZNF106, ATP9B, RBM14, CLTB, PTPRE, ICAM2, REG3A, CNR1, ANKRD27, MAOB, E2F8, NFKB1, NCAPH, ECT2, CD34, TUBB3, FOXO4, CTNND1, NDC1, HPGDS, ROBO1, S100A9, LDLRAD4

Decreased expression (250):
GAPDH, DSP, EIF2S3, ADM, NVL, S100P, RBM34, SIRT3, XIC, PHLDA1, BLNK, CD9, ADIRF, MFAP3L, BPHL, FN1, CYFIP2, CITED2, DMTF1, HOXC6, GRB14, ASS1, GPRC5C, KLHL9, MS4A1,
VNN1, MXRA7, PSMD10, OSBPL10, GABARAPL1, TPM2, ENAH, REEP1, TAP1, ATP8B1, SMAD6, PDE10A, STATH, HOXC10, AQP3, ABHD4, BEX1, RNF128, ADAT1, ERAP2, CXCL13, DEGS1, PPBP, ZNF652, FOXC1,
RNASE3, S100A10, SAT1, MNAT1, CAV2, CCL5, EPS8L2, DNAJC12, GNA11, PPP1R1A, TENT5A, PFKP, TSPAN13, ECHDC3, ECM1, SNX11, BAMBI, AMZ2, ANKRD11, AKAP7, ADAM10, POLR2D, VDAC1, ALDH1A3, NTS,
GUSBP3, SLC4A1, PLCB3, GNPTAB, IFI6, PARP8, NDRG1, NLRP2, PAK4, ALDH5A1, CLDN7, ADCY9, NELL2, FLT3, DDIT3, GSTZ1, RAB40B, NQO2, UPK1B, FGF13, PLAAT3, RFC5, COL11A1, ENPP1, RNF141,
ZDHHC11, NPIPB3, PRRG1, ALDH18A1, MTA1, MUC1, NKX3-1, CXADR, CA2, ZNF721, TBCA, EPCAM, ELF3, SLC25A46, IFITM1, SLC17A5, COL4A5, FHL1, TRPM4, BCAS1, JPT1, CNIH4, HNRNPL, TMSB15A, TMEM63A,
TMEM255A, TRAM1, OSBPL8, KRT7, ITM2C, RPS27L, ALCAM, INHBA, SCARB2, GRHPR, LRRN3, EHD3, TMEM100, NAT1, ATP6AP2, CAMK2N1, ZNF804A, SEC61B, STK26, KLRC3, SLC16A4, TGFA, L1CAM, ZMAT3, S100A8,
FABP4, HBB, OGDHL, DYNLT3, KDM6A, CTSD, PDCD4, UBE2L6, KCNJ16, SNHG32, UBE2J1, ISG20, DYNLT1, TM7SF2, PTGES, MSMB, COCH, SEL1L3, PPFIBP2, MUC5AC, TFF1, SCD5, ID2, OGA, DCAF10,
AOPEP, PIK3R1, WIPI1, TFEC, KLRK1, SMAD3, SHTN1, SPARC, LY6E, PLEK, SPRR3, SNCA, RADX, UST, F2RL1, ACOX1, G0S2, IFIT3, LMCD1, ALAS2, CHKB, AP3S1, EAF2, CFD, SORBS1,
E2F3, ST6GAL1, PLEC, CDKN1A, MFSD1, PRKCB, GTF2H3, ANKMY2, ADPRM, TRIM22, MXI1, TIMP3, CAPN2, JADE3, TUBB2A, AMIGO2, PSD3, COX7A2, CORO1C, FBXW12, PTK2, SCAMP1, XPOT, C11orf58, TUBB2B,
PLPPR1, SHOC2, WFDC1, CYP1A1, GLO1, EPPK1, CSTA, LLGL2, PRB3, DNAJC6, CAB39, COPG1, SYT1, CCN2, HLA-E, SCPEP1, ELANE, KRT17, UFL1, GZMA, PPP3CA, RCN2, NSA2, CTSC, ZNF160

Link: https://ncbi.nlm.nih.gov/gene/8767
